Organism: Rattus norvegicus
Source: Enrichr library Drug Perturbations from GEO 2014
Set type: genes differentially expressed after treatment with a drug or compound
Resource: http://www.ncbi.nlm.nih.gov/geo/

Up-regulated or higher (136):
Ier3, Ifrd1, Medag, LOC100912446, Gfpt2, Styxl2, LOC100909396, Tgm2, Rhob, Cln8, Errfi1, Clu, Rbm24, Il6, Mapkapk2, Nr4a1, Sdc4, Pkp2, Maff, Rt1-ec2, Gnai3, Hsp90aa1, Zfp36, Eif1, Irs2,
Fos, Adamts4, Eef1a2, Hspa1a, Atp5mc1, Slc38a2, Tmod1, Slc6a17, Pde4dip, Dmpk, Egr1, Plec, Rpl27a, Pcna, Fosb, Clic4, Nr4a3, Pdlim1, Rps11, Ackr3, Usp2, Btg2, Sptan1, Slc25a30, Myh7,
Ndufa1, Ccrl2, Tns1, Tcp11l2, Noct, Atf3, Mgp, Mat2a, Nudt4, Dynll1, H3f3b, Ifitm3, Enc1, Pdk4, Vcl, Abra, Tmcc3, Pdlim3, Klf4, Prickle1, Actn2, Atf4, Uap1, Rpl35, Ddx5,
Tagln2, Slc25a25, Hspa1b, Eno3, Rps13, Phyh, Crem, Aqp1, Cebpb, Srxn1, Retreg1, Tiparp, Map2k3, Bag3, Hsp90ab1, Cldn5, Gadd45b, Dsp, Litaf, Junb, Fabp5, Tubb4b, Myl6b, Fgl2, Mt2,
Tsc22d1, Nr4a2, Insig1, Tp53inp2, Hspb1, Sat1, Actg1, Ugdh, Ets2, Ptp4a1, Cdkn1a, Tpm4, Adamts1, Ppp2ca, Fdx1, Gadd45g, Dnajb1, Akap12, Adra1b, Hspa5, Coq10b, Chmp4b, Lpl, Depp1, Etnk1,
Rgs2, S1pr1, Mt1a, Klhl41, Adamts9, Ppp1r15a, Hspa8, Plat, Rps27, Xbp1, Pam

Down-regulated or lower (618):
Eif4g2, Ndufa3, mt-Co2, Park7, Cox17, Amotl2, Rps2, Cavin3, Hbb-b1, Tpt1, Cxcr4, Mrps14, Tcf4, Trim72, Arf1, Srgn, Dbt, Mgst3, Hnrnpk, Pdlim5, Rnf115, Mmgt1, Nol7, Snrpn, Coa5,
Tjp1, Hmgb1, Cox4i1, Cic, Uqcrfs1, Ndufa5, Ppp3ca, Cyfip1, Lrrc58, Dlat, Pcmtd2, Serinc1, Serpinf1, Cdc42, Pgam2, Otub1, Rbm39, Hspa9, Ppp1r3a, Kdelr2, Srp14, Tpm1, Hspe1, Golim4, Pmp22,
Ndrg2, Gsto1, Plxnd1, LOC100364295, Dld, Spart, Rala, Zbtb20, Pcdh19, Spop, Fitm2, Cox7a2, Pkia, Atp2a2, Lyz2, Rps3, Tardbp, Mrpl15, Chpt1, Ndufb11, Tnnc1, Gpcpd1, Slc12a2, Sucla2, Ramp2,
Abi2, Sec24d, Tacc2, Rab2a, Cd59b, Fbxo3, Lamtor5, Itga6, Stxbp6, Cycs, Sox7, Uqcrh, Nck1, Ptger4, Pdlim7, Rhobtb1, Rbm20, Aldoa, Laptm4a, Ndufv1, Ndufb6, Hint1, Fam20b, Cox8b, Atp5f1a,
Ube2d2, Acyp2, Itm2b, Mrpl22, Jun, Mul1, Kdr, Uqcc1, Cat, Psmc6, Cox5a, Trak2, Psmc5, Hba-a3, Myoz2, Ndufb4, LOC100912727, Serf2, Cisd1, Tm2d2, Plbd1, Sh3bgrl, Cyb5a, Myl12a, Scn4b,
Phb2, Tubb4b, Ndufa9, Lama4, Timm21, Snurf, Col4a5, Aldh6a1, Suclg2, Snx3, Pdgfra, Bsg, Mdh2, Rps15a, Dhx36, Eif4a2, Ctdsp2, Kpna2, Tlk2, LOC683884, Igfbp5, Ndufs3, Slf2, Sypl1, Arid1b,
CRA, Rangrf, Myh6, Sptbn1, Idh2, Nfix, Cox6c, Csnk1a1, Septin7, RT1-T24-3, Ldhb, Mdh1, Bltp2, RT1-T24-4, Cd48, Myl12b, Uqcr10, Hikeshi, RAB1, Cyth3, Oxr1, Rhoa, Tma7, Card9, Zfp266,
Lrrc14b, Nppb, Ngly1, Trib2, Fbn1, Ybx1, Vdac2, Vcl, Rasgrp3, LOC100911030, Krcc1, Hacd1, Gstp1, Eci3, Rraga, Mitf, Ech1, Cmbl, Cox6a2, Naa15, Plaat3, Qki, Snap29, C13h1orf115, Ckmt2,
Gpd1l, Acadl, Mfap4, Klhl31, Akap1, Zfp46, Hipk2, Atp5mf, Rps14, Mef2a, Ivd, Capza2, Tmem196, Retsat, Arl8b, Nme2, Itgb1, Ube2g1, Nit2, Klhl9, Tnnt2, Col15a1, C1qbp, Abcb10, Kat2b,
Cep20, RT1-Da, RT1-A3, Fabp4, Rab20, Fh, Rbis, Ran, C1d, Cyyr1, Echs1, Gimap4, Cav2, LOC257642, Rimbp2, Timm8b, H3f3b, Bckdhb, Rbpms, Atp5mc3, Fem1a, Idh3b, Nr1d1, Cd36, Rps27a,
Gpx4, Hdip1, Col3a1, Paip2, Hsp90ab1, LOC100362824, Fry, Csde1, Cavin2, Pdp1, Rnpep, Ppp1cb, Mtx2, Uqcrq, Gnas, Upf3b, Ybx3, Serpinh1, Podn, Cox7c, Abca8a, Crim1, Cnbp, Pdhb, Tspan3,
Rpl12, Grm8, Map4k4, Wnk1, Mrfap1, G0s2, Samm50, Pacsin2, Palmd, Ubb, Psmd11, Mrpl18, Actb, Sult1a1, Hdac2, Btf3, Nr1d2, Mocs2, Zfp91, Ensa, Fhl2, Hsdl2, Mrps35, Ets1, Mims1,
Dek, Cltb, Loxl1, Lmo4, Yjefn3, Dazap2, Wipi1, Ccng1, Selenop, Cxcl11, Ndufb8, Sspn, Aplnr, Slc16a1, Bola3, Ube2d1, Higd2a, Kcmf1, Atad1, Calm2, Acsl1, Chchd10, Ndufs8, C10h17orf58, Csnk2a1,
Aco2, Rpl13a, Ptpn11, Acss1, Cox7b, Timm17a, Idh3g, Etfa, Acadm, Slc25a46, Gja1, Pdia3, Ckm, Rnf44, Ap1s2, Ndufs2, Acot13, Mrps9, Prrc2b, Eci2, Perm1, Adk, Sdhc, Phb1, Pdha1,
Mid1ip1, Hnrnpa0, Mtres1, Atp1a2, Rpl8, Mef2c, Klf9, Usp25, Uba3, Dock9, Pln, Tspan12, Plin3, Tmem126a, mt-Nd3, Ywhag, Dstn, Prkce, Nfia, Armc1, Eprs1, Sdhd, Rcan2, Atp5mg, Mgll,
Sdhb, Myl2, Rps21, Lrrc10, Psma7, Acat1, Rpl5, Larp7, Fnip1, Asb2, Rpl18, Ogt, Ahnak, Ppa1, Map1lc3b, Palld, Cbr4, Atp5f1c, Akr1c8, Araf, Grsf1, Pxdn, Tgfbr1, Myl3, Pcmtd1,
Tmem204, Smim10l1, Myzap, Cxcl12, Cd63, Gng11, Ppp1r3c, Myom2, Klhl7, Anks1a, Elk3, Ddx6, Eif3m, Gapdh, Rpl22l1, Mrpl12, Prdx5, Atp5po, Rab18, Mrpl45, Nfib, Mtch2, Vwa8, Mb, Klf15,
Uqcrb, Tob1, Ryr2, Ldb3, Smpx, Acaa2, Akr1b1, Kdelr1, Rsad2, Nexn, Nr3c1, Ugp2, Hba-a2, Lypla1, LOC100910396, Hbbl1, Rpl24, Anp32a, Ndufc2, Skp1, Ccnd2, Ndufa6, Spryd7, Col1a2, Lias,
Nrp1, Gypc, Tns1, Rab12, Atp5f1b, Stat3, Acadvl, Pum1, Nedd4, Schip1, Rtn4, Slc25a4, Ythdf2, Lum, Pdhx, Actc1, Marcks, Asah1, Ubl3, Morf4l1, Kifbp, Cdh2, Mrps17, Rps19, Mmut,
Rpl7a, Nptn, Atp5mk, Mmadhc, Ehbp1, Tomm20, Hectd1, SETD8, Cops6, Vdac1, Fkbp3, Fundc2, Dmac2l, Sox4, Hspb8, Cd200, Ndufa10, Rpl37a-ps12, Pja2, Ankrd52, Msi2, Ndufb9, Arhgap5, Ankrd1, Ehd2,
Meox2, Mrpl3, Rapgef2, Hey2, Chchd3, Ubc, Prkaa2, Dlst, RT1-Ba, Uqcrc2, Lamtor3, Sod2, LOC100912503, Pgpep1, Isca1, Ctsd, Eef1a1l1, Apc2, Plpp3, Zkscan3, LOC678880, Hibadh, Il6st, Ogn, Btbd1,
Eif3j, Cav1, Ehd1, Cul4a, Coq9, Cfl2, Uqcrc1, Yipf4, Hadh, Net1, Coxfa4, Sh3kbp1, Sv2b, Ift43, Nid1, Rps16, Ank2, Ube2b, Pdk1, Dag1, Dcn, Tecr, Foxn2, Mtfr1, Naca,
Ankrd50, Rpl7, Tril, Nipsnap2, Ivns1abp, Tpd52l1, Sdcbp, Socs6, Lamp1, Pdp2, Dab2, Casq2, Rpl9, Pdcd4, Atp5pd, Tfrc, Orc4, Pnrc2, Tek, Gadd45a, LOC100363838, Vdac3, Set, Masp1, Tnni3,
Mccc2, Eif1ax, Apoo, Hes1, Hrc, Tnrc6b, Hnrnpa2b1, Snx33, Pdzrn3, Got1, Etl4, Ptma, LOC100365443, Synj2bp, Rev3l, Sub1, Npm1, LOC100912670, Pfkm, Rin2, Cst3, Ndufc1, Maoa, Rab21, Mrps30,
Cs, Slc25a20, Lrrc39, Sparc, Ndufv2, LOC100912202, Atp5pb, Rpl28, Tcap, Plpp7, Mpc1, mt-Nd1, Zfp106, Slc35f5, Pfdn6, Lsm14a, Tm9sf3, Mat2b

Gene set: isoproterenol hydrochloride rattus norvegicus gpl1355 gse7999 chdir
Study: GSE7999
